Organism: Mus musculus (genes given as human orthologs)
Source: Harmonizome dataset GEO Signatures of Differentially Expressed Genes for Gene Perturbations
Set type: gene perturbation
Association: gene-gene associations by differential expression of gene A following perturbation of gene B
Measurement: gene expression by microarray

Increased expression (268):
BARX2, LAD1, SPTLC2, UBA7, MPND, PPP1R15B, FAM227A, LGALS3, PRM3, VSIG8, FMOD, SCLT1, NMD3, DHRS1, ATF5, ZZZ3, TICRR, ELP3, BCL10, HOXC13, KIF18A, GBP7, PTPRC, HMCN1, IFIH1,
ADCY8, RTN3, ARHGAP6, CDHR2, COL1A1, DKK3, CLN3, IRF1, GBP6, SPRN, ASNS, IRF9, SEM1, LECT2, BHLHE23, SGSH, AFAP1, FASN, DHX9, FGF12, APOD, SYT16, MOCS3, HK1, MLIP,
OASL, PAX7, IFIT2, GBP4, PPP2R5A, YARS1, ALDH1L2, PGK2, GARS1, CNN1, RSAD2, TARS3, SLITRK2, CELA3B, HLTF, LRRN4, VCAN, IFI44, INPP5B, MYO16, IGF2, DENND11, CBX1, AMN, UPK2,
SLFN13, EMILIN2, PTH, UCP1, MYO3B, TMEM201, RALA, ADNP2, SCARA3, HLA-G, PHGDH, NAXE, PCBD1, INPPL1, GSTA5, TMEM51, NLRC5, TPRG1L, PLAC8, GJD4, ARHGAP9, CD1D, LAMB2, CIAO2A, PLPP6,
COA8, IRGM, BCL2L10, IFI35, THRAP3, ZBTB26, GPRC5B, DNPH1, SCD, BRCA2, FYTTD1, BEX3, PSMB10, TCHHL1, CDKN1A, MOB3A, MAGED2, FNIP2, DDIT3, ADIPOQ, ZNF341, ZCCHC7, ZFP28, APOA2, VDAC1,
CDO1, STX11, STAT1, ALDH18A1, NOC4L, CXCL13, TMEM222, TMEM45B, LHX6, UPF1, NME2, TRPA1, CD274, MLANA, AFAP1L1, MTHFD2, UCHL1, HAPLN1, PLEK, ZNF226, CHAC1, RBM4B, KRAS, FOXA1, EMID1,
SFRP2, RTP4, PLEKHO2, USP18, SF3B6, LGALS9B, ZMAT5, TRIB3, ZDHHC15, WWP2, TMEM119, SLC3A2, TTR, CENPM, GDF15, CCL2, MRPS17, FRRS1, SARS1, SALL3, PTPRT, AHCYL1, GNMT, SND1, PHF11,
PYCR1, SLC38A1, AZGP1, FNDC4, PSMB9, RBP4, TNFSF11, SLAMF1, DDX60, PNMA1, THRB, PRR3, MAPDA, NT5DC2, ACAA1, IRF7, GNB3, ALPK1, EARS2, EBI3, S1PR2, FCER1G, LGALS3BP, HPX, SLC7A5,
GALNT12, MYC, ACVR1C, PSMB8, ERBIN, TBC1D25, TNFSF10, IFIT1B, BPGM, HEXD, PLAGL1, GCLM, TYRP1, LILRB4, SLC7A7, CXCL10, PPM1G, EFHC1, OAS1, STARD10, PRDX5, SLC29A2, FGF21, EGR1, PSMB2,
PCYT2, TMCO5A, MAPK6, SKP2, CPPED1, CHRNA5, SLC9B1, CDH11, CFB, GOLGA3, TMPRSS6, STX1B, CSRP2, HEXA, PARP10, AMIGO2, GBP2, TRIM6-TRIM34, AKR1E2, ETV3, FLOT1, COL10A1, TINAG, DUSP4, VSIG4,
WASHC3, TMEM163, ANGPTL6, NUPR1, GRB7, SERPINA1, PGBD1, QPCTL, IFIT3, ALB, MSRA, TCEAL8, CBX2, KRT19, CDH4, N4BP2L1, OAS2, TENM4

Decreased expression (211):
KCNJ10, EGLN3, KBTBD3, CRTAC1, RPL3L, FKBP7, RELN, NMNAT1, GALNT18, SERPINE1, PPARGC1B, SLC46A3, MYCT1, NXT1, NHERF4, LINGO3, ABHD3, SLC6A1, CHAC2, SPARC, BRCA1, KIAA1614, H3C3, PSMA3, APOB,
IGSF11, KY, BEST2, GDI1, TMOD2, SLC6A2, SLC18A3, FAM131A, GPHN, FAM217B, BDNF, PDP2, S100G, CCDC149, CAMLG, ABRA, HACL1, SKAP2, AMN1, PAPOLG, LRRTM1, GJC3, TRIP13, LRP12, NGF,
RAI2, FAM81A, GPR22, CAPN3, KRTAP15-1, CARMIL2, APLNR, DBT, KRT222, ABCF2, ZMAT1, ZCCHC24, ZDHHC13, FRAT2, TMF1, PRDM15, ZC3HC1, WIPI2, PHF13, CDH22, RSBN1L, PPM1D, HIGD1B, AMY2A, DYNC2LI1,
DPF1, KCNJ15, THBS2, CCK, ASPN, HEMGN, IL1RN, DAG1, TPK1, RCHY1, ABCB1, SLC22A3, AMY2B, SOX13, LPAR6, KIF26A, DCAF12, TIGD5, PLA2G5, TMEM17, GHDC, UNC50, YKT6, GFI1, PHB1,
CLDN8, MRPL33, PGAP3, FAH, TEX2, ORMDL1, BEND5, SCN4B, GCHFR, MYBPC3, RHBDL3, ABHD14B, REV1, KLHL11, CMA1, SPDEF, KDM4C, MYLK4, TCAIM, BHLHA9, PFKFB1, ANO10, IFT70A, NUDT6, GAS6,
IL10RB, ARHGAP19, ATRN, LGI1, SYBU, MAN2A1, DSP, MEOX2, NEO1, PSMD11, NAA20, HSPA1L, UACA, ANKRD37, CNTN5, EIF2A, LRFN3, XKR8, ZNF585A, PPP1R3D, NOL9, MAPK12, HSPA12B, PHKG1, DXO,
CXCL14, ERCC1, RIBC1, UBE2K, RBP7, MRPS11, AOX1, AIPL1, COX5A, ZDHHC1, SLC36A1, EHHADH, MSI1, P2RY2, EGF, ST13, VEGFC, TBC1D8B, KLHL27, TMED2, ATP23, CEP19, PHACTR3, PRKAG3, MRPL40,
COQ10B, RASSF9, STARD6, LOXL1, ASCL2, ZDHHC24, IL15, ATP5PF, SLC17A5, IGSF5, PRICKLE2, KLHL1, SLC60A2, MRAS, ASB5, FAT4, ZNF775, PPP2R2D, MYOT, ADAMTS12, DUSP15, PRCC, CKS2, MSH6, TRIM14,
KERA, ABHD2, MRPL46, PHTF2, SH3RF2, PRR15, RRAS, CYP4A22, CHFR, CLPP, DGKH

Gene list: CLPP_KO_GSE40207_399_mouse_Heart
Study: GSE40207
Link: http://www.ncbi.nlm.nih.gov/geo/query/acc.cgi?acc=GSE40207
